Silenced gene: UQCR11
Species: Homo sapiens
Database: CM4AI KOLF21J CRISPRi Gene Perturbation Atlas, Harmonizome

Up-regulated genes (268):
ABCC11, ABHD15, ACE2, ACTL8, ACTR3, ACVRL1, ADGRF1, AGGF1, AIM2, AJM1, AKAP5, ALOX15B, ALPK2, AMN, ANXA13, ANXA4, AP1G1, AP4B1, APOL6, AQP1, ARHGAP36, ASMT, ASPA, ATP5F1B, ATP6V1D,
AWAT1, B3GNT8, B4GALNT2, BAHCC1, BDKRB2, BEAN1, BLTP3A, BNC2, BTN1A1, C15orf62, C1QL2, C1QL4, C20orf144, C6, C9, CACNA1F, CAMK1G, CATSPERH, CAVIN3, CCDC198, CCNA2, CCNB3, CCR8, CCR9, CD177,
CD69, CDC34, CDCP2, CERKL, CFAP144, CFAP47, CFAP52, CFP, CIMAP1D, CISH, CLDN2, CLEC4G, CLEC9A, CNTN6, COL4A5, COPS5, COQ6, CPB2, CPZ, CRX, CRYBA1, CSRP3, CTXN1, CTXND1, CXCR5,
CXCR6, DAO, DDC, DKK1, DLK1, DNAAF1, DUSP18, DYRK2, EBI3, EDDM3A, EIF2B4, EIF2S3B, EZHIP, FADS6, FAM153A, FAM209B, FBXO40, FGF7, FHL3, FIBIN, FLACC1, FRMD3, FSAF1, FXN, FXYD2,
GAS2L2, GATM, GBA3, GC, GDF9, GFI1B, GJA3, GLB1L3, GOSR2, GPR150, GPR179, GPR52, GPR61, GPRC5A, GRB10, GREP1, GRP, GSTK1, GSTT2, H2AJ, H3-7, HAS1, HMGA1, HMGB1, HMGN5,
HORMAD1, HORMAD2, HSPA1L, IL5RA, INPP5B, ISL2, ISLR, ITPKA, KCNA6, KCNJ4, KCNV1, KDM6A, KLF9, KLK4, KLRF1, LAMP3, LCN1, LCN15, LGALS7B, LIX1, LONRF3, LOXHD1, LRRC32, LY6L, LYPD5,
LYSMD2, MADCAM1, MAGEA4, MAP3K9, MDFI, MDFIC2, MEIG1, MGAT3, MRC1, MTHFD2, MYH7B, MYO1G, MYOCOS, NACA2, NAT16, NDUFS3, NGLY1, NIM1K, NLRP14, NMBR, NOD1, NPPC, NRDE2, OAS3, OIT3,
OR11A1, OR13A1, OR4D9, OR51I2, OR5H14, OR8D4, OR9H1, OVOL1, PCDHA4, PCDHGC4, PDE6C, PDZRN4, PENK, PHACTR3, PLA2G12B, PLD5, PLGLB1, PNMA5, PODXL, POF1B, PROKR2, PROZ, PSMD1, PTGDR2, PTRHD1,
RASSF9, REM2, RETNLB, RNF183, RNF225, ROM1, RPS3A, S100B, SAMD3, SARNP, SCML1, SCRT1, SDSL, SEC14L4, SEC22B, SELENON, SERPINH1, SGPP2, SLC14A2, SLC16A8, SLC22A16, SLC25A39, SLC8A3, SLC9C2, SLCO2B1,
SLITRK3, SMIM45, SNRPE, SNTN, SPACA1, SPDEF, STOML3, SUSD2, TBC1D3B, TBC1D3I, TBXA2R, TCN1, TENM3, TEX38, THEM5, THSD1, TMEM120A, TMEM150B, TMEM238L, TMEM9B, TMPRSS6, TPPP, TRPV5, TSLIG3A, TXNDC5,
UBA7, UGT1A9, UHRF1, UPP2, UQCRB, USO1, VAMP8, VIM, VSTM2L, VWA7, WFIKKN2, WNT8B, ZC2HC1B, ZC3H11C, ZDHHC22, ZEB2, ZFC3H1, ZNF329
